# BRD-K93747373_HG-5-113-01_PC3_24_h_3.33_um

Organism: Homo sapiens
Source: Harmonizome dataset LINCS L1000 CMAP Signatures of Differentially Expressed Genes for Small Molecules
Set type: small molecule perturbation
Association: gene-small molecule associations by differential expression of gene following small molecule perturbation
Measurement: gene expression by L1000 assay

Increased expression (36):
- 1060P11.3
- ADIRF (adipogenesis regulatory factor)
- BTG1 (BTG anti-proliferation factor 1)
- CD55 (CD55 molecule (Cromer blood group))
- CDKN2A (cyclin dependent kinase inhibitor 2A)
- CEMIP (cell migration inducing hyaluronidase 1)
- COMP (cartilage oligomeric matrix protein)
- CRIP2 (cysteine rich protein 2)
- CSGALNACT1 (chondroitin sulfate N-acetylgalactosaminyltransferase 1)
- CXCR4 (C-X-C motif chemokine receptor 4)
- DDIT4 (DNA damage inducible transcript 4)
- DNAJC12 (DnaJ heat shock protein family (Hsp40) member C12)
- DSP (desmoplakin)
- DUSP1 (dual specificity phosphatase 1)
- GJA1 (gap junction protein alpha 1)
- HEY1 (hes related family bHLH transcription factor with YRPW motif 1)
- HYAL1 (hyaluronidase 1)
- IGKC (immunoglobulin kappa constant)
- IGL (immunoglobulin lambda locus)
- ISG20 (interferon stimulated exonuclease gene 20)
- MSLN (mesothelin)
- NDRG1 (N-myc downstream regulated 1)
- PMEPA1 (prostate transmembrane protein, androgen induced 1)
- PTGS2 (prostaglandin-endoperoxide synthase 2)
- ROBO1 (roundabout guidance receptor 1)
- S100A12 (S100 calcium binding protein A12)
- S100P (S100 calcium binding protein P)
- SERPINB1 (serpin family B member 1)
- SERPINB2 (serpin family B member 2)
- SERPINB9 (serpin family B member 9)
- SLC38A1 (solute carrier family 38 member 1)
- SPAG4 (sperm associated antigen 4)
- SPON1 (spondin 1)
- TFF1 (trefoil factor 1)
- TNFAIP3 (TNF alpha induced protein 3)
- TPD52L1 (TPD52 like 1)

Decreased expression (39):
ACSL1, ADH1B, APOD, C2CD5, CBX1, CCDC86, COL6A2, CREB1, CTSC, CXCL14, CYB5A, DBI, DPT, DPYSL3, DST, ENPP2, FIS1, FOLR1, GALE, GALNT6, GOLM1, GYG2, IGF2BP3, ITPR2, KIF14,
PFN2, PLA2G2A, PLEKHA5, QDPR, RAB38, SERPINE1, SFRP1, SNX10, SPINK1, SRPX, SUCLG2, TNFSF10, UCP2, ZNF22
